Organism: Homo sapiens
Source: Enrichr library LINCS L1000 CRISPR KO Consensus Sigs
Set type: genes differentially expressed after knockdown, knockout, mutation or overexpression of the named gene
Resource: https://maayanlab.cloud/sigcom-lincs/#/Download

Up-regulated or higher (243):
ACD, ACSL4, ADGRG2, ADIRF, AFP, AHSG, AKAP8, AKR1C1, AKR1C2, ALB, ALPP, AMDHD2, ANXA1, ANXA3, ANXA4, AP3S1, APOA1, APOB, APOC3, ARG1, ASAP2, ASS1, ATAD2, ATF3, ATF4,
ATOX1, ATP5F1E, ATP6V0B, ATP6V1C1, ATP6V1H, AZIN1, BBOX1, BCAT1, BGN, BID, BMP2, BRD4, BTG3, CALML3, CAV2, CCDC90B, CCK, CCL20, CCL4, CCNH, CD59, CD9, CDA, CDKN1A, CDS2,
CEACAM8, CHAC1, CIAO3, CLC, CLDN10, CLEC2B, CLIC5, CLNS1A, CLTB, CNBP, COL11A1, COL17A1, COMP, COPS7A, CRABP2, CRK, CSRP2, CST6, CSTB, CTSV, CX3CL1, CXCL14, CXCL8, CYP4B1, DAD1,
DDA1, DDIT3, DEFA4, DEFB1, DKK1, DOK5, DSP, DUSP11, EDC3, EIF5B, ELOC, EMP1, EMP2, ERGIC2, FABP5, FGA, FGG, FLG, FOLR1, FOXG1, FRZB, GAB2, GAS2, GNAI1, GNAS,
GOLT1B, GPC3, GPR137B, GPRC5A, GPX7, GTF2B, GTF3A, HIGD1A, HSPA1A, HSPH1, HTRA1, ID3, IFI27, IFI44, IFI44L, IFIT1, IFITM2, IFITM3, IL1RAP, IL1RN, IMP4, INHBA, INHBB, INHBE, ISG15,
ITGA6, IVNS1ABP, KCMF1, KCNK2, KLHL7, KLK10, KLK5, KLK7, KRT14, KRT15, KRT16, KRT17, KRT23, KRT5, KRT6A, KRT6B, LAMB3, LAMC2, LCN2, LEPROT, LRRC15, LRRFIP1, LY96, LYPD1, LYPLA1,
MAP1LC3B, MDK, MECOM, MED28, MET, MMP10, MRPL18, MT2A, MTX2, NFATC3, NGRN, NMI, NPTX2, NRBF2, NSG1, ORM1, OSBPL2, OSBPL9, PABPC3, PCOLCE2, PDCD10, PDGFC, PDHX, PEA15, PEG10,
PI3, PLAAT3, PLK2, PLPPR1, PMAIP1, POSTN, PPP1R16B, PPP1R3C, PSMA6, PSMB5, PSMD4, PTPN14, PTTG1IP, RBMS1, RBP4, REEP5, RELB, RGCC, RHCG, RNF7, RPS27L, S100A10, S100A2, S100A7, S100A9,
S100P, SCGB2A1, SERPINB2, SERPINB5, SF3B1, SGCE, SH3GLB1, SIRT3, SKAP2, SLC6A14, SLC7A11, SLPI, SNAI2, SNAP23, SPINK1, SPINK5, SPRR1A, SPRR1B, SPRR2B, SST, STAT3, STC2, SULT1C2, SUPV3L1, THBS2,
TM4SF1, TM4SF4, TMBIM1, TMEM45A, TNFRSF12A, TNFSF10, TP53I3, TRIM29, TSG101, UBE2E3, VAMP5, WIPI1, XCL1, YIPF5, YWHAZ, ZIC1, ZNF281, ZNF395

Down-regulated or lower (241):
COQ8A, TCIM, PRKACB, PRR11, HECTD4, CEACAM5, RRAGA, PSD3, KCND3, LXN, TSPYL1, AKAP7, ATP2C2, SELENBP1, SLC46A3, AGTR1, P4HB, COBL, IMPA2, SYT1, FBN2, OPHN1, HNRNPL, LMNB2, SPINK2,
CES3, KLHDC8A, CLU, DUSP5, CTSS, TPM2, FBP1, BTG2, LDLRAP1, TBC1D4, IRS2, LY86, SFRP1, IRF8, CILP, CDS1, PDGFRL, PTPRD, CYP1A2, COL4A5, WDR7, ERMP1, GALNT12, SLC6A8, ZNF175,
MBOAT7, STAR, MYLIP, MLEC, DIXDC1, SVIL, ALDH1A1, FOCAD, ZNF274, C7, ACADVL, RHOBTB3, ATP8B1, PDZRN3, PHACTR2, XPO7, AMD1, CYBB, NR2F2, SERPINF1, LRRC37A3, CCL19, NBEA, HCLS1, LYN,
SIDT2, HOPX, PARM1, TFF1, IGF1, MFHAS1, SORBS2, COL4A6, ST3GAL5, SSBP2, RAD23B, ADCY9, CLIC2, ATP8B4, MS4A4A, PNKP, SNRNP70, PTPRN2, NTS, SRRM1, GAS1, NOTCH2, CNR1, EEF1A2, PLCB4,
CERS6, CSAD, PPP1CC, CST3, C2CD5, SLC15A2, PCP4, MOCOS, CHGB, CYTH1, EXPH5, SCD5, TRIM28, FAM13A, TPCN1, NETO2, ATP6V1D, GALNT7, MCF2L, GOLPH3L, ZNF652, MAP7, NUCKS1, MAP3K5, GPRASP1,
AGR2, C3, SYNE1, PTK2, DMTN, GRHL2, TFF3, ICA1, TMEM63A, ADCY1, TLE4, MYB, MED23, ZNF264, RERE, INSM1, RPS4Y1, GNA14, BASP1, TXNIP, INSIG1, SLC44A4, LMOD1, OGDH, ECHDC2,
FYB1, NANOG, KCNN2, CPB1, ADARB1, RBPMS, PAN2, PDLIM3, TMEM158, KRT18, P4HTM, PDGFRA, TBX3, IFT74, DES, HMGB3, MYO5C, TMCC2, PNISR, SPINT2, LYZ, TNKS, SYNE2, PROM1, PLN,
ANKRD10, FCGBP, LGR5, ZBTB20, ACO1, MAN1C1, RARRES1, TENT5C, CDC20, NR2F1, KBTBD11, NID2, CD320, FASN, IKBKE, ATP8A1, TGM2, TSPAN5, PLA2G2A, CD81, PIP5K1B, CTSH, UNC13B, DENND4C, KANK2,
SLC27A2, NOTCH2NLA, PBX1, ENTPD4, ACTG2, BCL11A, EPCAM, LONP2, GRAMD4, NOVA1, TRAF5, NKX3-1, LUC7L3, GRIA2, ZNF160, CASP10, SLC5A6, TOX3, ALDH3A1, NFAT5, SLC25A37, AMACR, DNAJC12, ADAMTS1, PDIA4,
APLP2, PRUNE2, MLXIP, ZBTB38, CADPS2, PCSK1, NRCAM, ABCA8, CKB, EPHX2, PMP22, MTCL1, MS4A6A, MAOA, CXCL12, MAF

Gene set: PSG6
